Organism: Homo sapiens
Source: Harmonizome dataset Carcinogenome Chemical Perturbation Carcinogenicity Signatures
Set type: small molecule perturbation
Association: gene-small molecule perturbation associations by differential expression of gene following small molecule perturbation
Measurement: gene expression by L1000 assay

Increased expression (25):
CXCL2, NOTCH1, LCN2, RPP38, MLLT11, P4HTM, MAMLD1, MYLK, FZD7, PEX11A, PPARG, DIPK1A, ATP11B, BZW2, CHN1, MCM3, ABCC5, IKZF1, ADGRE5, KLHL9, GRWD1, DHDDS, IKBKE, BATF, ADAM10

Decreased expression (28):
LDHD FGFR4 GNAS POLR2I CDKN1B CD320 RPIA VAT1 DNM1L GOLT1B PLEKHJ1 FABP5 HERPUD1 IARS2 ZNF586 DNAJA3 DNALI1 PRPF4 EIF5 TLR4 SRFBP1 OXA1L PEG10 MAPK13 PPOX
TLCD3A RBM15B CRK

Set: CRCGN010_HEPG2_24H:I05
(4-chloro-2-methylphenoxy)acetic acid 1.36 um perturbation at 24 h in HEPG2 (Carcinogenome)
